Organism: Homo sapiens
Source: Harmonizome dataset Carcinogenome Chemical Perturbation Carcinogenicity Signatures
Set type: small molecule perturbation
Association: gene-small molecule perturbation associations by differential expression of gene following small molecule perturbation
Measurement: gene expression by L1000 assay

Increased expression (107):
P4HTM, ABCC5, PPARG, ABHD6, NFKBIE, RRS1, NUDT9, CEBPZ, BACE2, HERC6, SSBP2, E2F2, NANOS3, NR1H2, SMARCD2, MAMLD1, COL4A1, MLLT11, GNAI1, PPP1R13B, CBLN1, ZNF318, BBS7, PLP2, EPHB2,
ETV1, NOSIP, GARRE1, LAGE3, EGF, LCN2, GRWD1, NR3C1, CARMIL1, CCL1, CBL, DENND4A, CAPN1, SNAP25, NEO1, PIK3R3, LIFR, ERBB4, ARHGAP24, FST, TAC4, RLN2, RORB, SGMS1, ADAT1,
SALL1, KIT, MMP27, DYRK3, CD207, PELI1, SCYL3, NEURL1, CXCR1, FAM204A, TSC22D3, ZNF154, KLHL21, CASP4, NAIP, BPHL, PRKCE, ADRB2, TIAM1, CALB1, ZFP37, ADCYAP1R1, IL9, RPA4, GPR63,
RPRM, KCNAB3, DNM1, FXYD2, MARCHF1, PFKL, MAP3K8, SLCO4C1, DIRAS2, TOP2A, CA10, TRPC3, NPDC1, GTF2IRD2B, ZMYM1, NABP1, SCN1B, PRR15L, GUCY1A2, TBC1D10C, TLR7, PGPEP1, ENPEP, PLA2R1, SSTR1,
PDLIM1, HIP1, GRM6, TANC2, SYTL3, LGI2, INPP4B

Decreased expression (56):
GNAS, LDHD, DNAJA3, ADI1, CAB39, ST6GALNAC2, FGFR4, MRPS16, NRIP1, DUSP6, TXNDC9, KDM3A, HAT1, HSD17B11, LAP3, SUPV3L1, FABP5, NCK1, ITFG1, GFUS, ACOT9, ITGB1BP1, ATP6V1D, LYPLA1, GET1,
ITGAE, TM9SF2, SLC5A6, PTDSS2, MRPL15, COX6B1, MXRA7, POLR2I, ECM1, UQCR11, ALG5, HERPUD1, DUSP11, POMP, WASHC4, EAPP, CD320, PDIA5, TBCB, ZW10, IFT52, BDH1, CD58, NDUFB3, TIMP3,
TMEM59, ICAM3, CMPK1, COX7B, ATP6V0B, CRYZ

Gene set: CRCGN013_HEPG2_24H:O17
dieldrin 2.54 um perturbation at 24 h in HEPG2 (Carcinogenome)
